Levels Nkg2C Nk Vitro GSE109823 1
Homo sapiens, Enrichr library RNAseq Automatic GEO Signatures Human

Study: GSE109823
Set type: genes differentially expressed between conditions of a GEO RNA-seq study

Up-regulated or higher (250):
ABCA1, ABCG1, ABTB3, ACP2, ACTN1, ADAM19, ADAM9, ADGRG3, ADORA2A, AGPAT3, ALPK1, ANTXR2, ANXA5, APBB2, ARB2BP, ARID3B, ARID5B, ASPHD2, ATG9A, ATP8B4, BAK1, BCL3, BHLHE40, BMAL2, CARS1,
CCL3, CCL3L3, CCL4, CCL4L2, CCNA1, CCR1, CCR7, CD2, CD274, CD38, CD55, CD86, CDYL2, CEACAM1, CEBPB, CEBPD, CEND1, CFLAR, CGAS, CHST11, CMAHP, COTL1, CSF1, CSF2, CSTF2,
CTSG, CYP1B1, CYP7B1, CYTIP, DESI1, DPP4, DUSP4, DUSP5, EAF2, EGFL6, EIF2S2, EIF4G1, ELL2, ELOA, ENTPD1, ERN1, ETF1, ETV5, ETV6, FABP5, FAM107B, FAM241A, FGFR1, FLOT1, FRMD4B,
FTH1, FTL, FURIN, FUT7, FUT8, GADD45G, GALM, GBP1, GBP2, GBP5, GCH1, GK, GLRX, GMPPB, GNA15, GRK3, GTPBP8, GZMB, HBEGF, HIF1A, HLA-DMA, HLA-DPA1, HLA-DPB1, HLA-DQA1, HLA-DRA,
HLA-DRB1, HMOX1, HNRNPLL, HOXB6, HSF5, HSP90AA1, HSPA1A, HSPA4L, HSPA5, HYOU1, ICAM1, IFI30, IFNG, IFRD1, IL12RB2, IL15RA, IL17RA, IL18R1, IL23R, IL2RA, IRAK2, IRAK3, IRF4, ITGA1, ITGAE,
JMJD6, JUNB, KCNA3, KCNN4, KDM5B, KDSR, KIAA0319L, KSR1, LAG3, LIMK2, LMBR1L, LRP8, LTA, MAF, MANF, MAP3K8, MAPK6, MBD2, MCOLN2, METRNL, MGST1, MSC, MT-ND2, MT1E, MT1F,
MT1X, MT2A, MTHFD2, MYB, MYDGF, MYO1G, MZB1, NAMPT, NANS, NCDN, NCF1, NCF4, NDUFV2, NEU1, NFKBIZ, NOMO2, NPDC1, NR4A2, ODC1, P2RX5, PBXIP1, PDCD1LG2, PDE3B, PDE4B, PELO,
PGD, PGS1, PHGDH, PHLDA1, PIM1, PIM2, PIM3, PIR, PNPT1, PPA1, PPIF, PPP3CC, PRDM1, PRDX1, PRKCE, PTMS, RAB27A, RAB29, RASGRP2, RBM47, RDX, RNF157, RNF213, ROR2, RORA,
RP11-402G3.3, SAMSN1, SAT1, SCARB1, SEC24D, SELENOK, SELENOS, SELL, SEMA4A, SERPINB1, SERPINB8, SERPINB9, SETD7, SLAMF1, SLC27A2, SLC2A8, SLC75A1, SLC7A11, SLC7A5, SLCO4A1, SMOX, SOCS3, SQOR, ST8SIA4, SURF4,
SYT11, SYTL3, TANK, TAP1, TENT5C, TFRC, TNF, TNFAIP8, TOP1, TOX2, TRABD2A, TRADD, TRIB1, TYMP, VAX2, VDR, VWA5A, WARS1, WDR74, XAF1, XBP1, YBX3, ZBTB32, ZDHHC18, ZNRF1

Down-regulated or lower (250):
ENPP5 SUMF1 SORL1 GPRASP2 PRAG1 ALDH5A1 CD300A RBMS1 LPCAT1 GPR18 SWAP70 COLGALT2 CALM2 C3orf86P GYPC SLC43A3 TRIB2 KIT ADRB2 SERPINE2 SEPTIN9 GRK6 AMIGO1 STMN1 FUCA1
GALNT12 CD8A SLC44A2 GZMM S100A4 KIF20A SAYSD1 BLVRB TNRC6C SPINK2 CXXC5 TXK KIR2DL4 BACH2 PLAC8 TSTD1 CD160 NMT2 CD7 CASS4 PDGFD SEPTIN7 GLIPR2 PDCD4 MYBL1
C1orf162 SCP2 ANKRD35 SLC66A3 APBA2 PAQR8 APBB1IP UBASH3B MSN ARL6IP1 IFITM2 MXD3 RAB8B PTPN6 DMRT1 COA5 IL27RA BLOC1S5 NDRG2 ZNF367 SORBS3 PIMREG CD164 ZNF595 SMIM19
CXCR1 TUBB ITM2B CXCR2 HADH GFOD1 CD52 MDFIC SYPL1 IFNGR1 TCEA3 WDFY1 HGSNAT KLRK1 SAMD3 SMAGP ICAM2 RHEB NEK6 TCEAL3 IFNAR2 DLL1 FAM81A TMEM71 SLC4A4
FCMR C3orf18 NUDT8 TCEAL8 ARHGEF39 KRT86 TRDC PLCL2 HILPDA P2RY11 PHC1 IMPDH1 ARLN ZNF32 SAC3D1 SESN1 IFITM3 IGHV1OR15-1 RNF130 RPL39L XCL1 CD247 FAABTP SMPD3 KRT81
ZNF571 HPCAL1 UBASH3A RP11-294C11.4 PTGDR KLRD1 ITM2A APOBR SH2D1B SIGLEC7 FOXP1 CHN2 ADGRG1 XCL2 PACS1 SLAMF8 NIPSNAP3A TMEM229B SCML4 LILRP2 NDRG3 NEMP2 CNPY3 GAS7 LDB2
NUSAP1 PRKD3 BEX4 LGALS9B TPP1 KLF12 NMUR1 PZP GSN MAPRE2 KLRG1 LSR TCF7 TMSB15A DNMT3A APOBEC3B GCHFR RBL2 CDH17 TRGV9 KLF11 DUSP23 PLEKHA1 CAPG CNR2
OTULINL A2M IL9R PLXNA4 KLRF1 GNPDA1 CMKLR1 JAK1 HOPX MATK NEURL1B H3-3A ACKR3 CDKN2C PDLIM1 CIDEB SPRY2 CD99 TXNIP TMEM123 SUCLG2 THBS1 KLRC4-KLRK1 SPTSSB SARAF
ITGB1 BNIP3L CYP4F22 FCRL6 ASAH1 SLC43A1 ANXA1 BEND5 YPEL1 RAB27B SIGIRR TNFSF14 APBB1 CRIP1 GPRASP1 STN1 NCR2 NRM RCSD1 SH3BGRL BTG1 CCDC28B LGALS9C IFITM1 SLAMF6
RP11-693N9.2 SPON2 HMGN2 FCGRT FAM111B ACSS1 TRARG1 PDLIM2 PREX1 SMYD2 AGPAT2 CST3 EEIG1 MYO1E TLE1 TGFBR2 CDH2 CD6 GEM DBNDD2 PIP4K2A CCDC92 LDLRAP1 ZFP36L2 SIGLEC9
